# BRD-K37687095_AZD-8330_MDAMB231_3_h_1.11_um

Organism: Homo sapiens
Source: Harmonizome dataset LINCS L1000 CMAP Signatures of Differentially Expressed Genes for Small Molecules
Set type: small molecule perturbation
Association: gene-small molecule associations by differential expression of gene following small molecule perturbation
Measurement: gene expression by L1000 assay

Increased expression (12):
- ASS1 (argininosuccinate synthase 1)
- PRSS21 (serine protease 21)
- ADD3 (adducin 3)
- S100A8 (S100 calcium binding protein A8)
- MAOA (monoamine oxidase A)
- CEMIP (cell migration inducing hyaluronidase 1)
- NUSAP1 (nucleolar and spindle associated protein 1)
- GPX3 (glutathione peroxidase 3)
- 1060P11.3
- CA12 (carbonic anhydrase 12)
- CIAO3 (cytosolic iron-sulfur assembly component 3)
- ID3 (inhibitor of DNA binding 3)

Decreased expression (76):
LAMB3, AREG, SFTPA2, HBEGF, ETS2, CXCR4, SOX9, DUSP6, TM4SF1, ZNF721, ETV5, NR4A2, ENC1, NTRK2, ITGA6, AZGP1, PTGER4, CCND1, PDE4B, CADM1, GDF15, EGR3, SFRP1, ETV1, HOPX,
CFLAR, DUSP5, MAP1B, ZNF160, FBP1, SCGB1A1, PHLDA2, TFF1, ASCL1, NAV3, SLC12A2, PDE4C, TUBB2A, SPRY2, FOXC1, USP34, IGFBP7, PMAIP1, PERP, GPX1, ADRB2, SRPX, FRZB, EREG, RND3,
BPHL, NPTX2, TFF3, GPM6B, IER3, TOX3, AMIGO2, CHN1, EFNB2, DUSP4, HOXB2, FOSL1, TUBA1A, NPIPB3, CD36, GUSBP3, SIK1, DLK1, HOXA10, TNFSF10, MYC, TMEM158, STX1A, PHLDA1, HOXA5,
MAFF
